# CHEK1 KD human GSE54268 sample 693

Organism: Homo sapiens
Source: Enrichr library Gene Perturbations from GEO
Set type: genes differentially expressed after knockdown, knockout, mutation or overexpression of the named gene
Resource: http://www.ncbi.nlm.nih.gov/geo/

Up-regulated or higher (223):
ACER3, ADAM19, ADAMTS1, ADM, ADORA2B, ADRM1, AFAP1L2, AKAP12, ALDH1A3, ANO1, ANTXR2, ANXA10, APOBEC3G, ARHGAP22, ARHGDIB, ARHGEF35, ARID3B, ARL4C, ARMCX6, ARTN, AURKA, AUTS2, AXL, BCAT1, BMP2,
CARD10, CCN1, CCN6, CCND1, CCND2, CDC20, CDCA4, CDCA5, CDCA8, CDKN2A, CEMIP2, CIBAR1, CKAP2L, CNTNAP2, COL17A1, COL4A1, CSF3, CSRP2, CSTF2, CTNNAL1, CTNNBL1, CYGB, CYP27B1, DCBLD2, DKK1,
DKK3, DLL1, DNTTIP1, DPYSL3, E2F7, EFNB1, EHD4, ENTPD3, ERAP2, ETS2, F2RL1, FAM167A, FAT2, FBN2, FERMT1, FEZ1, FGFBP1, FJX1, FKBP11, FLI1, FOSL1, FOXA2, FOXD1, FRMD4A, FST,
GADD45A, GALNT5, GJA1, GNA15, GNB1L, GSDME, GSTT1, HAS3, HCLS1, HMGA2, HOXB2, HOXB7, HS3ST1, HS3ST2, IFITM3, IGFBP7, IL13RA2, IL1A, IL1B, IL24, INKA1, IRF6, ISG15, ISG20, ITGA2,
JAG1, KCTD12, KDELR3, KIF14, KIZ, KLF2, KRT14, KRT5, KRT6A, KRT6B, KRT6C, LHFPL6, LHX1, LIMA1, LPAR1, LPXN, LRRC8A, LYLDT1, MAMDC2, MANCR, MAOA, MARCHF4, MIR503HG, MIR646HG, MMP1,
MMP10, MOB3B, MSANTD3, MT1F, MT1G, MT1X, MTAP, MTSS1, NIBAN1, NRAS, NRCAM, NT5E, NTM, NXN, NXT1, PAK6, PCSK9, PGF, PGM3, PKP1, PLAU, PLCH2, PLXNA1, POLR3F, PRNP,
PROCR, PRSS2, PRSS23, PRSS3, PTHLH, PTPN1, RAB31, RAB38, RAI14, RFTN1, RGS2, RIN2, RNASE7, RPS23, RPS6KA4, RTTN, S100A2, SERINC2, SERPINB1, SERPINB2, SFN, SFTA1P, SH2B3, SHROOM2, SLC1A3,
SLC2A6, SLC31A2, SLC35E3, SLC35G2, SLFN11, SNAI2, SNAR-A1, SNCA, SNRPB2, SOCS2, SOX15, SOX7, SPARC, SPHK1, SRPX, ST3GAL5, SYK, TAGLN3, TBC1D2, TCEAL3, TCEAL8, TCEAL9, TEX30, TFPI2, TGFA,
THBS1, THY1, TINAGL1, TMEM138, TMEM156, TNFAIP3, TNFRSF6B, TP63, TPST1, TPST2, TPX2, TRAM2, TRIB3, TRNP1, TSPAN5, TUBB4B, TUBB6, UAP1, UBE2C, UCA1, WNT7A, XRN2, ZBED2

Down-regulated or lower (377):
ABCB6 ABCC2 ABCC3 ABLIM3 ACAA2 ACKR3 ACOX2 ACSL1 ACTA2 ACY1 AIF1L AKR1B1 AKR1B10 AKR1B15 AKR1C2 AKR1C3 AKR1C4 ALDH3A1 ALDH5A1 ANGPT1 ANKRD33 ANPEP APRT ARHGAP32 ARID5B
ARK2C ARL14 ART3 ASMTL ASS1 ATOSA ATP5MK ATP6V0A1 ATP6V0E2 ATP6V1B1 AZGP1 BAIAP2L2 BAMBI BCKDHA BCL6 BGN BHLHE41 BICDL2 BIN1 BLVRB BNIP3L BSPRY BTG1 C1QTNF1 C3
C5orf46 CA2 CA9 CALB2 CCL20 CD14 CD163L1 CD70 CDC42EP4 CDC42EP5 CDR2L CEACAM1 CEBPD CELSR3 CES1 CFB CFD CHCHD10 CHURC1 CITED2 CKLF CLCA2 CLDN1 CLDN7 CLDN8
CLIC3 CNFN CNKSR3 COBL COL8A1 COX7A1 COXFA4L3 CPVL CRABP2 CRIP1 CSGALNACT1 CST6 CTSD CTSH CTSO CTXN1 CUEDC2 CXADR CXXC5 CYB5A CYBA CYBRD1 CYFIP2 CYP1A1 CYP1B1
CYP24A1 CYP26B1 CYP4X1 DBNDD1 DDIT4L DECR1 DECR2 DEFB1 DEFB4A DENND11 DENND2D DIO2 DPP7 ECH1 ECHDC3 ELF3 ELL3 EPDR1 EPHX1 EPHX4 ERVMER34-1 ETFB ETFDH EVPL F12
FABP4 FAM234A FAP FBP1 FBXL16 FBXO32 FERMT2 FGF2 FTH1 FTH1P3 FXYD3 GABARAPL1 GABRE GATA3 GBP2 GCHFR GCLC GCNT3 GDF15 GDPD3 GFOD2 GLB1L2 GLRB GLS GNE
GPNMB GPX2 GSE1 GSTK1 H1-2 H2AJ HBP1 HES4 HIF1A HLA-B HMGCS2 HOXA10 HOXA5 HOXA9 HS3ST3A1 HS6ST2 HSBP1 HSPA1B HTATIP2 ICA1 ID3 IDH1 IFNGR1 IGFBP3 IL17C
IL20RB IL6 IMPA2 IRX3 IRX5 ITGB2 ITM2C KCTD20 KIF13B KLHL24 KLK5 KRT15 KRT24 KRT80 KRTCAP3 KYNU LAGE3 LAPTM4B LCN2 LCP1 LEMD1 LGALS7B LIMCH1 LOC644936 LOC93622
LOX LPL LRP3 LXN LY6E LYPD3 LYRM1 MAFB MAL2 MALL MANSC1 MAPK3 MARCKSL1 MFGE8 MFSD1 MGP MGST2 MLLT11 MSLN MSRB1 MSRB2 MUC1 MXD4 MYEOV MYLIP
NAMPT NAT14 NCCRP1 NCOA7 NHERF1 NICN1 NINJ1 NIPSNAP1 NMB NME3 NME4 NOTCH3 NOX5 NPEPL1 NQO1 NR1H3 NR4A2 NUCB1 NUP210 NUPR1 OSBP2 OSGIN2 OSR1 OXR1 P3H2
P4HTM PADI4 PAM PAPPA PCBD1 PCED1B PCMTD1 PCOLCE2 PCSK5 PDK4 PDZK1IP1 PGD PHF21A PI3 PIEZO1 PINK1 PIR PLAAT3 PLAAT4 PLAC8 PLCXD3 PLPP2 PLXDC2 PNLIPRP3 PON2
PROM2 PSCA PTGES PTK6 PTOV1 QPCT RAB26 RAB40B RAP1GAP RARRES1 RBM47 REPIN1 RERG RHBDF1 ROS1 RPL28 RPL34 RRM2B S100A4 S100A7 S100A8 S100A9 S100P SAA2 SCARB2
SCARNA9 SCOC SCPEP1 SEL1L3 SEMA3C SEMA6A SERPINA3 SERPINB4 SERPINE2 SETD6 SGPP2 SH3PXD2B SHROOM3 SIDT2 SIX5 SLC16A14 SLC16A4 SLC16A5 SLC25A23 SLC27A5 SLC33A2 SLC39A8 SLC6A14 SLITRK6 SLPI
SMIM14 SNCAIP SOX4 SPACA6 SPOCK1 SPRR1A SPTSSA SPTSSB SQSTM1 SRGN STC1 SYNE4 TBL1X TCN1 TEAD2 TENT5A TLR1 TM7SF2 TMC4 TMEM139 TMEM187 TMEM205 TMEM238 TMEM42 TMEM45A
TMT1A TNFAIP2 TNFRSF11B TNFSF9 TNS3 TRAP1 TRAPPC6A TRIB2 TRIM2 TSKU TST TTYH3 TXNIP TYMP UBE2D4 UBR5 VASN VCAN VGF VSIG10L WFDC2 WNT5A XIST YPEL3 ZFP90
ZFPM1 ZNF428

Study: GSE54268
